# TSC2 shRNA GSE68324 mcf7:211

Organism: Homo sapiens
Source: Enrichr library MCF7 Perturbations from GEO
Set type: genes differentially expressed in MCF7 cells after a perturbation
Resource: http://www.ncbi.nlm.nih.gov/geo/

Up-regulated or higher (389):
ABCA4, ABCG2, ACE2, ADGRF4, ADGRG2, ADM, ADORA2A, AGPAT4, AHNAK2, AKR1B10, AKR1C1, AKR1C2, AKR1C3, ALDH1A3, ALG9, ALOX5AP, ANKRD22, ANXA1, ANXA8, AOX1, APOD, APOL6, AQP3, ARL14, ASCL1,
ASZ1, ATF3, ATG9B, ATP10D, ATP6V1E2, BATF2, BBOX1-AS1, BCAT1, BCL2L11, BEAN1, BMF, BMP5, BST2, BTN3A1, BTN3A2, BTN3A3, C2CD4A, C3, C4orf54, C5AR1, CAMKMT, CAPNS2, CAV1, CCL2, CCL20,
CCL22, CCL5, CCN5, CCR1, CD109, CD36, CD52, CDKN2B, CFAP251, CGA, CHI3L2, CHRM4, CIB3, CLCF1, CLCN4, CLDN1, CLEC7A, CLIP4, CMPK2, COL4A5, COL4A6, COXFA4L3, CP, CPXM1, CRISP3,
CRYBA1, CSF1R, CT45A3, CXCL10, CXCL17, CXCL3, CXCL8, CYP1A1, CYP24A1, CYP4F3, DAPL1, DAPP1, DCLK1, DDIT3, DDX60, DDX60L, DEFB1, DEFB4A, DHRS3, DIO2, DNAAF11, DNAH5, DNM3, DTX3L, DUSP2,
DUSP5, EDAR, EFNA5, EGR2, EGR4, EHF, EID3, ELAC1, ELOVL4, ENC1, EPHA4, ERV3-2, ETS2, EYA4, FAM171A1, FAM30A, FAM87A, FBXO32, FHOD3, FILIP1L, FLRT3, FSIP1, FSTL5, GABBR2, GABRP,
GADD45A, GBP1, GBP3, GCOM1, GDF15, GDF9, GDPD1, GEM, GJA1, GLIPR1, GLYATL2, GLYR1, GPM6A, GPNMB, GPR158, GPR87, GPRC5B, GPRIN3, GRB14, GUCY1A2, HAS3, HELZ2, HERC5, HES1, HHEX,
HLA-DRA, HMGCLL1, HMGN2P46, HMOX1, HSPB8, ID3, IFI16, IFI27, IFI35, IFI44, IFI44L, IFI6, IFIT1, IFIT2, IFIT3, IFIT5, IFITM1, IFNB1, IFNGR1, IFNL1, IFNL2, IFNL3, IGF2, IGFBP3, IL18,
IL20, IL24, IL6, INHBA, INHBE, INSL4, IP6K3, IRF7, IRF9, ISG15, ITGB6, JAG1, JCAD, KCNF1, KCNJ3, KCNK15, KLHDC7B, KLK6, KLK7, KRT16, KRT17, KRT20, KRT23, KRT6A, KRT6B,
KRT6C, L3HYPDH, LAMB3, LAMP3, LCN2, LGALS3BP, LIF, LIN7A, LINC00515, LINC00525, LINC00592, LINC00865, LINC01012, LINC01106, LINC01214, LINC01260, LINC01425, LIPG, LOC100129455, LOC100131655, LOC100286922, LOC100287290, LOC100287676, LOC100506165, LOC100506354,
LOC100507307, LOC100509635, LOC101927131, LOC101927359, LOC101929765, LOC148696, LOC151657, LOC286058, LOC286367, LOC400464, LOC653513, LRP2, LRRC4C, LUM, LY96, MAF, MAGI2, MAP1B, MAP7D2, MAPRE3, MED18, MGC20647, MIR205HG, MIR22HG, MMP1,
MMP13, MSMB, MX1, MX2, MYO1B, NCR3LG1, NFIA, NHS, NLRC5, NR4A3, NRAD1, NUPR1, OAS1, OAS2, OAS3, OASL, ODAPH, OVOL3, OXTR, PADI3, PALM3, PARP12, PARP14, PARP9, PCDH17,
PCGEM1, PCOLCE2, PDZK1IP1, PEAR1, PI3, PLAAT4, PLEKHG1, PLSCR1, PLSCR2, PNPT1, POPDC3, POU2AF3, PPEF1, PPP1R14C, PPP4R4, PRICKLE1, PROS1, PRSS2, PSMB8, PSMB9, PTHLH, RAI14, RASGRP1, RBPMS2, RDH12,
REC8, RGCC, RGL1, RIGI, RND1, RNF182, RNF217, RSAD2, S100A2, S100A4, SAA2, SAA4, SAMD9, SAMHD1, SCGB1A1, SEMA5A, SEMA5B, SERPINA12, SERPINA6, SERPINA9, SERPINB5, SERPINE1, SERPINE2, SGK1, SHFL,
SHISA2, SLC16A4, SLC18B1, SLC28A3, SLC2A14, SLC31A2, SLC39A2, SLC47A2, SLCO2A1, SLPI, SNAI2, SOX9, SP110, SPOCK1, SPRR1A, SPRR1B, SPRR2B, SPRR3, STAT1, STAT4, STEEP1, SUGCT, SUSD5, TAP1, TAP2,
TARP, TCIM, TCN1, TFPI, TFPI2, TGFB2, TGM2, THBS1, THEMIS2, TLE4, TM4SF1, TMEM140, TMEM40, TMEM45A, TNFAIP3, TNFAIP8, TNFRSF21, TNFSF10, TNNC1, TP53INP2, TPRXL, TRANK1, TRIM21, TRIM22, TRIM6-TRIM34,
TSPAN5, TUBA4A, UBD, UBE2L6, UCA1, UGT1A10, UGT1A4, USP18, VANGL2, XAF1, XG, ZNF365, ZNF417, ZNF488

Down-regulated or lower (211):
AACSP1, ACACB, ACADM, ACOX2, ADAM12, ADAM2, ADAMTS9-AS1, AK8, AMOTL1, AMY1A, AR, ARSG, ARSJ, ATP6V1G2, BLOC1S1, BMPR1B, BPIFA2, BPIFA4P, BPIFB1, C14ORF91, C16orf54, C5AR2, C8orf88, CAPN9, CATSPERB,
CCDC88A, CD1D, CDC42EP5, CDNF, CEACAM6, CEL, CERK, CNIH3, COL21A1, CRACR2B, CST4, CXCL1, CXCL14, CXCR4, DAAM2, DCTN1-AS1, DEPDC1-AS1, DGAT1, DIP2C-AS1, DKFZP586B0319, DLEU2, DOCK11, DPEP2, DPY19L2P4, DPYSL5,
DYSF, EHHADH, ELOVL2, ESAM, FAM218A, FBXO43, FGF13, FGFBP2, GALNT12, GALNT5, GASK1A, GLUD2, GMCL2, GNA14-AS1, GPR146, GTSE1-DT, H2BC9, H4C11, H4C12, HIRIP3, HOXB2, HS3ST5, IFT25, IGFBP5, INKA2-AS1,
ISOC1, ITPRID2, KANSL1, KCNK2, KCNK5, KCNU1, KCTD12, KCTD14, KITLG, KLHL13, LINC00310, LINC00487, LINC01016, LINC01180, LINC01393, LOC100130357, LOC100130360, LOC100131993, LOC100132686, LOC100133116, LOC100287401, LOC100287407, LOC100287529, LOC100288798, LOC100506076,
LOC100506360, LOC100507235, LOC100507653, LOC100510507, LOC101928937, LOC153684, LOC284950, LOC285835, LOC400768, LOC439938, LOC441179, LOC643355, LOC645984, LOC646762, LOC646903, LOXL1, LRRC69, LRRK2, LY6G5B, MANEA, MAP3K3, MEIS1, MN1, MRAS, MROCKI,
MUC16, MYO15A, NAP1L2, NBPF4, NBPF8, NEBL, NECAB1, NMU, NPY5R, NR3C1, NRG3, NRK, NUDT12, OR2A7, PEG10, PGBD1, PGR, PHF2P1, PHKA1-AS1, PIP, PKIB, PLCL1, PMP22, POF1B, PPP1R1C,
PREX1, PRIMA1, PRKAG2-AS1, PRLR, PRODH, R3HDM4, RAB30, RAMP3, REEP1, RNASE4, RNF148, RNF32, RPS2P45, RTL9, SAP30L-AS1, SCGB2A1, SCIMP, SCUBE2, SDHAP3, SDR16C5, SGK3, SKAP1, SKIDA1, SLC24A3, SLC25A21,
SLC27A6, SLC35E2A, SMIM31, SMTNL2, SPANXA2-OT1, SPRY3, ST6GALNAC1, STX18-AS1, SYNPO2, SYNPR-AS1, SYTL4, TCF24, TFF3, TIAM1, TMEM178A, TMEM31, TMT1B, TPRG1, TPTE2P2, TRPC6, TSC2, UGT2B17, UGT2B28, USP27X-DT, UTRN,
VCAN, VEPH1, VNN2, ZFAND4, ZFP2, ZKSCAN3, ZMAT4, ZNF177, ZNF536, ZNF763, ZNRD2-DT

Study: GSE68324
